# CPC003 VCAP 24H-nsc 3852-10.0

Organism: Homo sapiens
Source: Enrichr library LINCS L1000 Chem Pert
Set type: genes differentially expressed after treatment with a drug or compound
Resource: https://clue.io/

Up-regulated or higher (207):
AASS, ABCA1, ABCA2, ABCF2, ACAP1, ACTG1, ADAM11, ADCY2, ADCY9, ADH5, AICDA, AK2, AKR1B1, ALDH3A2, ALDOB, AMDHD2, AMPH, AMZ2, ANKRA2, ANKRD12, ANP32A, AP2S1, APEH, APMAP, APOE,
APPBP2, ARHGEF3, ASIC2, ASMT, ATP11B, ATP2B2, ATP5F1D, ATP5MJ, ATXN2L, ATXN7L1, AURKA, AZGP1, BAP1, BBS9, BCAN, BNC2, C11orf71, C2CD2L, C5, CA14, CA4, CACNA1D, CACNA1I, CACNB2, CACNG4,
CACNG5, CALM3, CALU, CANT1, CAPN10, CAPRIN1, CASP6, CBLL1, CCDC25, CCDC59, CCDC6, CCKBR, CCL25, CCT8L2, CD4, CD81, CDC14A, CDC14B, CDH15, CDHR1, CEP170, CEP97, CHMP1B, CHRM5, CLN3,
CLN5, CLN8, COL1A1, COX16, CPD, CRCP, CREB1, CRTC3, CRY2, CSNK2A1, CTRL, CXCL5, CYLD, CYP4F11, DBH, DCAF10, DDB1, DICER1, DNAJC6, DOK5, DPF2, DPM2, EDEM3, ELP3, ENPP1,
EP300, EPS8, ERLIN1, ETV2, EYA1, FAM234B, FAM53C, FBL, FBXL6, FBXO41, FBXO9, FGF5, FN1, FOSL2, FPGS, FSCN1, GABBR2, GBE1, GLP2R, GOLGA1, GPR22, GRM1, HADHA, HBB, HDAC6,
HDC, HEMK1, HIGD1B, HLA-C, HLA-DRA, HLF, HNF4G, HOMER2, HUS1, ICAM3, IGF1R, IKBKB, IL15, IL6ST, IQSEC3, ISYNA1, ITCH, JPT2, LDB3, LOXL1, LSM14A, LYRM1, MARS1, MBNL1, MLNR,
MPIG6B, MSX1, MYLK, NOX4, NPR2, NQO2, NRP2, NUP62, P4HTM, PAX4, PKP3, PLCE1, PLEC, PLPBP, PLXDC1, PLXNA1, POP4, PPID, PPIL2, PPIP5K2, PPP1R14B, PPP2R5A, PRCP, PSMD9, PTGDR,
PTK2B, PUDP, PXMP2, RABL6, RBM15B, REG1CP, RFPL2, RFX1, RNMT, SKIC2, SLC25A13, SLC30A10, SPACA9, SPPL2B, SQLE, STK10, STX1A, SYK, SYNGR3, TAF4, TBC1D1, TEX41, TLCD3A, TMEM230, TMEM97,
TRAPPC3, TRIM13, TWF2, UBQLN2, VWA7, WASHC3, XK

Down-regulated or lower (81):
ACOX1, ACSL5, AGBL3, AGRN, AKR1C1, ALDH6A1, AMH, ARF1, ATF7IP, ATP6V0A1, ATP8B2, AURKA, BMAL1, BTG2, BTN3A1, CALM3, CD14, CD164, CDK10, CDS2, CLIC4, CLINT1, COPB2, CPNE1, DEPP1,
DICER1, DLK2, DOCK9, ECEL1, EFCAB14, EIF3G, EPHA5, ETF1, FASTKD5, FXYD6, FXYD7, GABPB1, GALR3, GINS3, GPATCH8, HSPA1A, IGFBP1, IHH, ILK, IRF5, ITGAE, KARS1, KCNJ13, MAGI1, MAP2K2,
MIIP, MINDY2, MMP1, MRPL19, MSH6, MTCL1, MTMR7, NET1, NFIB, NIBAN1, NPY4R, NRAS, NRG1, NT5C, NUP210, PAICS, PCM1, PRKACA, RASA1, SHTN1, SKP1, SMNDC1, STC1, UBE3C, ULK2,
YRDC, ZMYM2, ZNF783, ZNF79, ZNF839, ZNHIT2
